Organism: Homo sapiens
Source: Harmonizome dataset Tahoe Therapeutics Tahoe 100M Perturbation Atlas
Set type: drug perturbation
Association: gene-drug perturbation associations by differential expression of gene following drug perturbation
Measurement: gene expression by RNA-seq

Increased expression (100):
HSP90AB1, VIM, HSP90AA1, NPM1, LOC112694756, SCD, HSPD1, ENO1, ASPH, HSPA8, FXR1, MYL6, HSP90B1, LDHA, BIRC3, TPI1, ANXA1, EEF1A1, CANX, EIF1, ZSWIM6, PTGES3, USP9X, PDE4D, IPO7,
HNRNPA1, CLTC, CDK6, TIPARP, PEG10, DCBLD2, RPLP0, CALR, DST, SEMA3C, DYNC1H1, EIF4G2, CTNNA1, RRM2, EEF2, YAP1, PGK1, TXNRD1, PDK4, PPP6R3, HUWE1, RACK1, MYH9, HNRNPH1, PABPC1,
RPL3, PCBP2, SQSTM1, RPS12, EIF4A2, DNAJC5, STARD4, HIVEP2, RPL4, DSPP, DNAJA1, UBR4, BZW1, MYPN, PCDH9, CRISPLD1, NFE2L2, SPTBN1, STAT1, INTS6, RPS3, HADHA, TTC3, SNCA, SET,
HERC4, PPP3R1, CTNNB1, CD164, NFE2L1, AP2M1, HSPA5, HSPH1, PLK2, DENND5A, SPAG9, PDIA6, CEP350, TPM3, NAMPT, RPL7, TPR, PIK3R3, NIPBL, OSBPL8, GOLGB1, EPHA6, EIF2AK2, PCM1, UBC

Decreased expression (100):
- NLGN1 (neuroligin 1)
- TMSB10 (thymosin beta 10)
- GAPDH (glyceraldehyde-3-phosphate dehydrogenase)
- SMURF2 (SMAD specific E3 ubiquitin protein ligase 2)
- EGR1 (early growth response 1)
- NHSL1 (NHS like 1)
- MYL12B (myosin light chain 12B)
- RASAL2 (RAS protein activator like 2)
- AREG (amphiregulin)
- NR5A2 (nuclear receptor subfamily 5 group A member 2)
- SLC2A3 (solute carrier family 2 member 3)
- HMGA1 (high mobility group AT-hook 1)
- RPL35A (ribosomal protein L35a)
- CELF2 (CUGBP Elav-like family member 2)
- SLC38A2 (solute carrier family 38 member 2)
- PFN1 (profilin 1)
- SRGAP1 (SLIT-ROBO Rho GTPase activating protein 1)
- RPS21 (ribosomal protein S21)
- FTL (ferritin light chain)
- TRA2B (transformer 2 beta homolog)
- RPLP2 (ribosomal protein lateral stalk subunit P2)
- ACTG1 (actin gamma 1)
- ATP5F1B (ATP synthase F1 subunit beta)
- RPL23 (ribosomal protein L23)
- CNRIP1 (cannabinoid receptor interacting protein 1)
- ERC1 (ELKS/RAB6-interacting/CAST family member 1)
- RBMX (RNA binding motif protein X-linked)
- UAP1 (UDP-N-acetylglucosamine pyrophosphorylase 1)
- RPS19 (ribosomal protein S19)
- RPS29 (ribosomal protein S29)
- ZBTB20 (zinc finger and BTB domain containing 20)
- ANKRD28 (ankyrin repeat domain 28)
- SEMA3A (semaphorin 3A)
- RPL8 (ribosomal protein L8)
- BCHE (butyrylcholinesterase)
- EHBP1 (EH domain binding protein 1)
- NABP1 (nucleic acid binding protein 1)
- ZNF804A (zinc finger protein 804A)
- SMC4 (structural maintenance of chromosomes 4)
- IMMP2L (inner mitochondrial membrane peptidase subunit 2)
- CMSS1 (cms1 ribosomal small subunit homolog)
- CMIP (c-Maf inducing protein)
- NAV3 (neuron navigator 3)
- PITPNC1 (phosphatidylinositol transfer protein cytoplasmic 1)
- AGAP1 (ArfGAP with GTPase domain, ankyrin repeat and PH domain 1)
- USP34 (ubiquitin specific peptidase 34)
- DPYD (dihydropyrimidine dehydrogenase)
- CUX1 (cut like homeobox 1)
- HSPB1 (heat shock protein family B (small) member 1)
- RPS13 (ribosomal protein S13)
- MTHFD1L (methylenetetrahydrofolate dehydrogenase (NADP+ dependent) 1 like)
- RPS15 (ribosomal protein S15)
- PHLDA1 (pleckstrin homology like domain family A member 1)
- GNB4 (G protein subunit beta 4)
- GCG (glucagon)
- RSRC1 (arginine and serine rich coiled-coil 1)
- KIF18B (kinesin family member 18B)
- POLR2A (RNA polymerase II subunit A)
- RPL34 (ribosomal protein L34)
- RPL28 (ribosomal protein L28)
- TGM2 (transglutaminase 2)
- RPL36 (ribosomal protein L36)
- SPRED2 (sprouty related EVH1 domain containing 2)
- RPL38 (ribosomal protein L38)
- TSPAN5 (tetraspanin 5)
- PCDH7 (protocadherin 7)
- MAP1LC3B (microtubule associated protein 1 light chain 3 beta)
- FUS (FUS DNA/RNA binding protein)
- RPS23 (ribosomal protein S23)
- NCAPD2 (non-SMC condensin I complex subunit D2)
- RPS11 (ribosomal protein S11)
- TRMT112 (tRNA methyltransferase activator subunit 11-2)
- THSD4 (thrombospondin type 1 domain containing 4)
- NUCKS1 (nuclear casein kinase and cyclin dependent kinase substrate 1)
- RTN4 (reticulon 4)
- CCND1 (cyclin D1)
- ITGBL1 (integrin subunit beta like 1)
- ATN1 (atrophin 1)
- MAP4 (microtubule associated protein 4)
- TNFRSF10B (TNF receptor superfamily member 10b)
- CHCHD2 (coiled-coil-helix-coiled-coil-helix domain containing 2)
- SMARCC1 (SWI/SNF related BAF chromatin remodeling complex subunit C1)
- MTCL1 (microtubule crosslinking factor 1)
- UBE2E2 (ubiquitin conjugating enzyme E2 E2)
- WDR43 (WD repeat domain 43)
- KCNQ5 (potassium voltage-gated channel subfamily Q member 5)
- RPS6KA5 (ribosomal protein S6 kinase A5)
- RPS27 (ribosomal protein S27)
- TRIO (trio Rho guanine nucleotide exchange factor)
- KPNB1 (karyopherin subunit beta 1)
- MTHFD2 (methylenetetrahydrofolate dehydrogenase (NADP+ dependent) 2, methenyltetrahydrofolate cyclohydrolase)
- RABGAP1L (RAB GTPase activating protein 1 like)
- RPS24 (ribosomal protein S24)
- RPL11 (ribosomal protein L11)
- ZFP64 (ZFP64 zinc finger protein)
- TMEM41B (transmembrane protein 41B)
- RPS14 (ribosomal protein S14)
- YBX3 (Y-box binding protein 3)
- DLC1 (DLC1 Rho GTPase activating protein)
- UBE2K (ubiquitin conjugating enzyme E2 K)

Gene set: Pralsetinib_A-427
Pralsetinib perturbation in A-427 cell line (Tahoe Therapeutics)
